Organism: Homo sapiens
Source: Enrichr library RNAseq Automatic GEO Signatures Human
Set type: genes differentially expressed between conditions of a GEO RNA-seq study

Up-regulated or higher (250):
UGT8, ATP6AP1, CCDC154, PLA2G4C, CRLF2, PRG2, CPNE5, ZC3H12C, CCL18, RENBP, COMMD4, AGAP3, LYSET, ACAT2, MRPL14, SLAMF7, NEU1, CCRL2, TRIM2, EXOSC4, NUP62, CD48, GNPDA1, ADGRB1, DARS1,
MFSD2A, KCP, MAFF, ORM1, C11orf96, MGA, EDN1, ORM2, PRXL2B, EAF1, SMAD3, USP36, IL36G, OSM, SLIT3, MNMIP1, RRP1, DLL1, MAPK6, MRPS24, PDE4DIP, FNIP2, MCOLN1, RIMKLB, DYRK3,
CLCN6, NSMAF, DVL2, ANKRD66, AC010980.2, ARL8B, RHEB, PTGER4, M6PR, ACSL5, NR1D1, SGPP2, RFX8, NPC2, RIOX1, KLF10, TNFSF15, AF165138.7, TPP1, SLC11A2, NAXD, ADAM9, PLPP3, FFAR1, ZMIZ2,
FXYD6, CELF6, RP11-65B7.2, GTF3C6, SNX9, PDXK, ZFYVE26, RP11-872D17.8, MORF4L2, SLC7A11, TRPM2, LIF, SLCO4A1, MFSD12, TRIP10, HPN, HNRNPF, CCL23, RAB20, EBI3, AMDHD2, COMMD5, SGSH, PHLDA2, SETDB2,
LRRC32, PLD1, SH3BP5, CD63, SPHK1, LSS, RP11-295K3.1, UQCRC2, SNAPC1, BTG3, HINT3, GBA1, CAMK1G, CXCL2, ANXA5, ARHGAP31, CARD14, SLC3A2, ARFGEF2, TOLLIP, TPRA1, SPNS1, HSD3B7, HCAR3, MIR9-1HG,
ATP6V0C, HCAR2, SEC22B, KEAP1, WASHC5, JAG1, MAML2, IL18BP, SLC67A1-AS, MCM2, TMEM158, SFMBT2, NKIRAS1, DELEC1, TGFBR1, TXN, SGTB, ATP6V1D, PXDC1, GBE1, LGALS3, HIVEP3, TRIB3, CD22, SLC35A2,
IL3RA, SAMD14, AMN, SLC9A4, THRA, DTNBP1, KAT5, ANKRD33, RP4-635A23.4, ZBTB25, FAM50A, SPATC1, OSTM1, SLC43A3, CSF1, WSB2, RRN3P1, MGLL, SLC25A13, GPX4, PLEKHB2, TBC1D2, DNAJB9, LRRC70, WI2-1896O14.1,
AP1AR, SLC38A7, TFRC, NTSR1, MCRIP2, DUSP3, FCER1G, SEMA6B, SDC4, SCAMP4, UPB1, IL36R, MKKS, WDR91, GLMP, URGCP, GJB2, IGSF3, SSTR3, CD68, LLNLR-271C9.1, CLCN7, IL12B, SLC2A6, MRPL52,
RNASE4, RP11-309L24.4, VEGFA, CRY1, CCDC93, MMP14, GTF2H1, MCTP1, OSGIN1, AC097721.1, MMEL1, ZNF438, DNAJC8, TBC1D7, EGR2, RFT1, WHRN, UBASH3B, DDX21, SLC26A11, CSTB, EML2, PHACTR1, GLA, CTSA,
SLC30A4, HMGN2P46, PMAIP1, UVRAG, SLC6A3, ARRDC4, RP11-644F5.15, TNFRSF18, ATP6V1F, P2RX4, SNX8, TOM1, MAP4K4, EPOP, RASGEF1B, NSMCE2, RP11-153M7.3, NCR3LG1, CAB39L, RP3-342P20.2, RALGDS, DUSP10, CCL7, SLC25A27, SOCS3

Down-regulated or lower (250):
ABAT ABCC5 AC073333.1 AC125232.1 AC255093.2 ADSS2 AHCTF1 AKT1 AMACR AMD1 ANGPT1 ANXA9 AOC2 AOC3 AP1M2 APOLD1 ARHGAP9 ARHGEF6 ARL3 ARL5A ATL2 AVIL BAZ2B BCR BICD2
BIN2 BRD3 BRI3BP C10orf105 C16orf54 C3orf86P CABIN1 CACNB4 CAMK2G CAT CBX1 CCM2 CD300LB CD302 CDK19 CEACAM4 CELF2 CEP85L CHST13 CKLF-CMTM1 CLDN9 COA1 COPS3 CREB5 CRLF3
CTXN2 CYBRD1 DAPK2 DEF6 DEF8 DENND10 DGCR2 DGKD DGLUCY DHRS9 DPEP2 DPEP3 DUS2 EGLN1 EIF4E3 ELK3 EXOC6 F2RL1 FAM117B FAM13A FAM174A FAM53B FAM78A FBXL20 FBXL4
FCGR3A FCHO1 FES FLI1 FOXO1 FRAT1 FRAT2 FUT7 GALM GDE1 GDPD3 GKAP1 GLI1 GLIPR1 GNAL GNRH1 GPR19 GRAMD1C GUCY2C HACD4 HAUS4 HCG27 HECW2 HHEX HIRA
HSDL2 IGSF23 IKBIP IMPA2 INKA2 INPP5D JPT1 KIAA2013 KIF27 KLF3 KLHDC2 LBR LIN7A LINGO3 LMO4 LPCAT4 LPGAT1 LRRC75A LY75-CD302 MAP3K3 MAP3K5 ME2 MEF2C MINDY1 MIS18BP1
MLXIP MNDA MPPE1 MPZL1 MS4A6A MTARC1 MTMR1 MTURN MXI1 MYO18A MYO5A NACC2 NFATC3 NFE2 NFIC NHERF1 NHS NLRP1 NPEPL1 NPRL2 NSFL1C NT5C OGFRL1 OPRL1 OR10AA1P
OXER1 OXR1 P2RY10 PACS1 PARD6A PDK4 PDZD8 PELI2 PFKFB4 PGAM2 PGLS PGM1 PIK3CD PINK1 PIP4P2 PLCL2 PLOD1 PMF1 POFUT3 PPP1R12B PROC PSTPIP1 PUS7 RAB11FIP1 RAB37
RAB3D RABGAP1L RALGPS2 RASGEF1A RASGRP2 RASSF1 RBP7 RCN3 RCSD1 RERE RGS14 RGS18 RHOB RNASE6 RNF44 RNPEPL1 RP11-159D12.5 RP11-19J5.1 RP11-435F17.3 RP11-44F14.1 RP11-46A10.6 RPS6KA5 RSBN1L RUNX2 RXRB
S100Z S1PR4 SAP30L SCAP SCARF2 SELP SELPLG SESN3 SF3A3 SLC12A4 SLC22A15 SLC40A1 SMAP2 SMARCA2 SPINT1 SPMIP3 SPSB3 SPTLC2 SRGAP2D STIM1 STX10 SYT2 TAF4 TAS2R40 TBC1D1
TBC1D10C TENT5A TGFA TIGD3 TLR10 TMEM243 TMEM65 TPST1 TRAPPC14 TRIM27 TRIM8 TST TUBGCP3 UBR3 VIPR1 WDFY2 ZBTB44 ZBTB47 ZMYND10 ZNF341 ZNF467 ZNF486 ZNF516 ZNF652 ZYG11B

Set: Tslp Complement-Mediated Methicillin-Resistant Staphylococcus GSE73313 1
Study: GSE73313
